Organism: Homo sapiens
Source: Enrichr library RNA-Seq Disease Gene and Drug Signatures from GEO
Set type: genes differentially expressed between conditions of a GEO RNA-seq study
Resource: http://www.ncbi.nlm.nih.gov/geo/

Up-regulated or higher (496):
ABCA3, ABCC5, ABHD2, AC093838, ACADSB, ACTG1, ACTN1, ACTN4, ADGRL1, AFF3, AHCY, AHCYL1, AKT2, ALMS1, AMD1, ANKHD1-EIF4EBP3, ANKRD11, ANKRD20A11P, ANKRD20A5P, ANKRD30BL, ANKRD52, AP000769, AP2A2, APBB2, AR,
ARHGAP32, ARHGAP35, ARHGAP39, ARHGAP8, ARHGDIA, ARHGEF12, ARID1B, ASAP1, ASTN2, ATG16L2, ATN1, ATP13A2, ATP1A1, ATP6V0E2, ATP8B2, ATP9A, ATXN2, ATXN2L, ATXN3, BAG3, BBIP1, BCAM, BCL2, BCL3, BCL9L,
BCR, BHLHE40, BLOC1S6, BMP2K, BOP1, BPIFB1, BRD4, BZW2, C14orf132, C6orf132, C6orf141, CACNG4, CAD, CAMSAP3, CAP2, CAPZB, CARD19, CBLN2, CCDC47, CCDC6, CCDC88A, CCDC88C, CD47, CDC42BPA, CDK19,
CDYL2, CELSR1, CERS4, CH507-42P11, CHD1, CHST15, CLCN7, CLDN3, CLIP1, CLSTN2, CLUH, CMBL, COBL, COLEC12, CPLANE1, CPNE7, CPSF1, CPT1A, CRAT, CREBBP, CRIM1, CSAD, CSMD3, CSNK1D, CTBP2,
CXCL14, DBNDD1, DCAF10, DCPH1, DEPP1, DEPTOR, DHRS2, DIPK2A, DLG5, DLGAP4, DNM2, DOCK1, DRAM1, DSP, DTNA, DUSP1, DUSP16, DYNC1H1, EEF2, EEIG1, EFR3B, EGR1, EGR3, EIF4G1, ELAPOR1,
ELOVL2, ENC1, EP300, EP400, EPB41L1, EPS15L1, ERBB3, ERVK3-1, ESR1, ESYT1, EVL, EXOSC3, FAM117A, FAM120A, FAM234B, FAM241A, FAM53B, FARP1, FBRSL1, FBXL4, FGD3, FGFR1, FGFR4, FKBP1A, FKBP5,
FLNA, FLNB, FOS, FOSB, FOSL2, FOXK1, FOXN3, FOXP4, FREM2, FUS, FUT8, G3BP1, GATA3, GATD1, GCN1, GNB1, GPER1, GPRC5A, GREB1, GSE1, GSTM3, GTF2IP4, HCFC1, HEBP1, HECTD4,
HES1, HID1, HIPK2, HLA-DQA1, HMBOX1, HNRNPA3, HS6ST1, HS6ST3, HSF1, HSPB1, HTT, HUWE1, IER2, IGF1R, IGF2R, IGFBP2, IGFBP4, IGFBP5, IL6ST, INHBB, IPO5, IRF2BPL, IRF6, IRS1, ISYNA1,
ITPK1, JADE3, JUN, JUNB, JUND, JUP, KAT6B, KDM4B, KDM6B, KHSRP, KIAA1328, KIAA1549, KIAA1671, KIF12, KIF1C, KIFC2, KLF6, KMT2D, LAMA5, LAMC1, LARGE1, LARP1, LARP4B, LDLRAD4, LENG8,
LIFR, LLGL2, LMX1B, LONRF2, LRATD1, LRRK1, LRRK2, LSS, MACF1, MAGED2, MAGI1, MARCKSL1, MAST2, MATN2, MBTPS1, MCCC2, MCF2L, MCM3AP, MED13L, MEGF9, MIDEAS, MINK1, MIPOL1, MLXIP, MPRIP,
MROH1, MRPS30, MSI2, MT-ATP6, MT-ATP8, MT-CO1, MT-CO2, MT-CYB, MT-ND1, MT-ND2, MT-ND4, MT-ND4L, MT-ND5, MT-ND6, MTATP6P1, MTCL2, MTND2P28, MTRNR2L12, MTRNR2L4, MTRNR2L6, MTSS1, MTUS1, MVP, MXI1, MYBBP1A,
MYBL1, MYC, MYH14, MYH9, MYO9B, MYOF, NAT10, NBEAL2, NCOA6, NCOR2, NEBL, NECTIN2, NFAT5, NFIC, NHSL3, NIPBL, NOLC1, NOPCHAP1, NOTCH3, NPDC1, NPIPB4, NPIPB5, NPRL3, NR4A1, NRCAM,
NSMCE4A, NSMF, NUCLEOLIN, NXPH3, OBSCN, OGT, OLFM1, PABPC1, PABPC1L, PABPC4, PACS1, PADI2, PAICS, PALLD, PCBP1, PCBP2, PCNT, PDCD11, PDCD4, PDE3B, PDPR, PDZK1, PI4KA, PIEZO1, PIK3CA,
PIK3R2, PISD, PITX1, PKD1P1, PLBD2, PLCD3, PLEC, PLXNA1, PLXNA3, PLXND1, PMEPA1, POLR2A, POM121, PPFIBP1, PPIF, PPP2R2A, PPP2R2C, PPP3CA, PREX1, PRKCD, PRKDC, PRPF8, PRR12, PRRC2A, PRRC2B,
PSCA, PTBP1, PTGER3, PTMS, PTP4A2, PTPRF, PTPRJ, PTPRN2, PTPRS, PTPRU, PUM2, PXDN, PXN, QSOX1, RAB3B, RAI1, RARA, REPS2, RERE, RET, RETREG1, RHOB, RIMS4, RNF115, RNF213,
RNPS1, RP11-124L9, RPAP2, RPL13, RPL28, RPS16, RPS2, SACK1F, SACK1H, SACS, SEC14L1, SEC14L2, SESTD1, SETD1B, SF1, SFT2D2, SGK3, SGSM1, SH3BGRL, SH3BP4, SH3GLB2, SHANK2, SHOC2, SIAH2, SIM2,
SLC15A2, SLC20A1, SLC25A29, SLC2A1, SLC35F6, SLC6A6, SLC7A2, SLIT1, SMARCA4, SMG1, SMG7, SMPD4, SNX25, SOD2, SOS1, SOX13, SOX9, SPEN, SPTAN1, SRCAP, SRRM2, STC2, STK26, STX16, SUSD3,
SYBU, SYMPK, SYN2, SYNE2, SYNPO2, SYTL2, TACC2, TAOK3, TAPBP, TBC1D8B, TBC1D9, TBX3, TCF25, TEAD1, TFAP2A, TIMP3, TIPARP, TLE3, TMEM101, TMEM45A, TMEM94, TOP1, TP53I11, TP53INP1, TPBG,
TPD52, TPM3, TPPP, TRAF7, TRIB1, TRIO, TRRAP, TSC2, TULP4, UBAP2L, UBR4, UCP2, UGCG, ULK1, USP32, USP36, VAV2, VEGFA, VMP1, WASHC2A, WDR6, WIZ, WNK1, WWP1, YLPM1,
ZDHHC8BP, ZFHX3, ZFP36L2, ZKSCAN1, ZMIZ1, ZMIZ2, ZNF217, ZNF251, ZNF431, ZNF486, ZNF512B, ZNF587, ZNF652, ZNF689, ZNF703, ZNF737, ZNF773, ZNF814, ZNF91, ZSWIM8, ZZEF1

Down-regulated or lower (497):
AC010970, ACSL3, ACTB, ADGRV1, ADIRF, ADRM1, AGR2, AKR7A3, ALDH1A3, ALDOA, ANKRD30A, ANLN, AP1G1, APLP2, APP, ARCN1, ARF4, ARFGEF2, ARFGEF3, ARHGAP5, ARHGDIB, ARL1, ARL6IP1, ARPP19, ARRDC1,
ASPH, ATAD2, ATF4, ATL3, ATP13A3, ATP5F1B, ATP5F1E, ATP6V1C1, ATP6V1G1, AURKA, AZGP1, AZIN1, BAMBI, BCAS1, BCAS4, BIRC6, BLTP2, BRWD1, BZW1, C8orf33, CALCOCO2, CALM2, CALR, CANX, CAP1,
CAPS, CAPZA1, CAST, CBX1, CCT3, CCT5, CCT7, CD164, CD24, CD63, CD9, CDC42, CDC50A, CDH1, CDK5RAP3, CEACAM6, CENPF, CFL1, CHCHD2, CLCN3, CLDN4, CLIC1, CLIC4, CLTC, CNBP,
CNN3, CNOT1, COPA, COPB1, COPB2, COPG1, COPZ1, COX6C, COX7A2, COX8A, CPE, CPNE3, CRABP2, CRELD2, CRIP1, CRIP2, CSDE1, CSE1L, CSNK1A1, CSTF1, CTNNA1, CTNND1, CTSD, CYC1, CYP2B7P,
DAB2, DDX17, DERL1, DHCR24, DHRS3, DHX15, DNAJB1, DNAJC5, DPM1, DPY19L4, DST, DSTN, DUSP4, DYNC1LI2, ECM1, ECPAS, ECT2, EDF1, EEF1A1, EEF1G, EIF2S2, EIF2S3, EIF3H, EIF4A1, EIF4A2,
EIF4B, EIF4G2, ELOVL5, ENO1, ENPP1, ENSA, EPRS1, ERBB2, ERGIC3, ERMP1, ESRP1, EZR, F11R, FAM91A1, FASN, FTL, G3BP2, GALNT7, GANAB, GAPDH, GAPVD1, GARS1, GFPT1, GHITM, GLO1,
GLRX5, GLUL, GNAS, GOLGA2, GOLGA4, GOLGB1, GPR160, GPRC5C, GPX4, GRB7, GSN, GUCD1, H1-2, H1-3, H1-4, H1-5, H2AZ1, H2BC4, H2BC5, H2BC8, H3-3B, H3C2, H3C7, H4C11, H4C14,
H4C3, H4C4, HAPSTR1, HDAC11, HDLBP, HECTD1, HIGD1A, HMGB1, HMGN2, HNRNPC, HNRNPK, HSBP1, HSP90AB1, HSP90B1, HSPA1A, HSPA8, HSPA9, IARS1, IDH1, IDH2, INTS8, IQGAP1, ITPRID2, JPT2, KAT7,
KDELR2, KIF5B, KPNA2, KRT15, KRT18, KRT19, KRT7, KRT8, LDHA, LGALS8, LMAN1, LRATD2, LRRC59, LY6E, LYST, MACC1, MAL2, MARCKS, MARK2, MATR3, MBOAT2, MED23, MGAT4A, MIA3, MICA,
MIEN1, MIF, MLPH, MOB1A, MORF4L2, MRPL13, MT-CO3, MT-ND3, MT2A, MTDH, MTHFD2, MTRNR2L1, MTRNR2L10, MTRNR2L11, MYL12A, MYL12B, MYL6, NACA, NAPA, NBN, NCOA3, NDUFA13, NDUFB1, NDUFB9, NFE2L1,
NIBAN1, NOTCH2, NRSN1, NUCB2, NUCKS1, NUDT4, NUFIP2, OAT, OAZ1, OST4, P4HB, PDCD6IP, PDLIM5, PDP1, PDXDC1, PERP, PFN1, PGAP3, PGK1, PGM3, PGRMC1, PHB1, PHB2, PITPNM1, PKM,
PLK2, PLLP, PLXDC2, PNMT, PNPO, POLR2K, PPEF2, PPIA, PPP1CB, PPP6C, PPP6R3, PPT1, PRDX1, PRELID3B, PRKAR1A, PRR15L, PSAT1, PSMA6, PSMB1, PSMB4, PSMB7, PSMD8, PTBP3, PTCH2, PTPN11,
PTTG1IP, RAB10, RAB11A, RAB11FIP1, RAB1B, RAB27B, RAB3D, RACK1, RAD21, RANBP2, RASD1, RBM39, RC3H2, RHOC, RHPN2, RIMBP3C, RNF11, RNF114, RNF139, RNF19A, RPL10, RPL10A, RPL11, RPL12, RPL13A,
RPL15, RPL17, RPL18, RPL18A, RPL21, RPL23, RPL23A, RPL23AP42, RPL24, RPL26, RPL29, RPL3, RPL30, RPL31, RPL32, RPL34, RPL35, RPL35A, RPL36, RPL37, RPL37A, RPL38, RPL39, RPL4, RPL41,
RPL5, RPL6, RPL7, RPL7A, RPL9P8, RPLP0, RPN1, RPN2, RPS10, RPS11, RPS12, RPS14, RPS15, RPS15A, RPS17, RPS18, RPS19, RPS20, RPS21, RPS27, RPS27A, RPS29, RPS3A, RPS6, RPS7,
RPS8, RPSA, RRBP1, RTF2, RTN3, S100A14, S100A16, S100P, SACK1A, SARAF, SAT1, SCARB2, SCD, SCRN1, SDC1, SEC22B, SEC62, SELENOW, SERF2, SERINC3, SERP1, SET, SETD7, SF3B1, SLC12A2,
SLC1A5, SLC2A10, SLC35A3, SLC38A1, SLC38A2, SLC39A7, SLC3A2, SLC7A11, SLITRK6, SMIM14, SNX16, SOD1, SPAG1, SPDEF, SPINT2, SPNS2, SPTLC2, SQSTM1, SREBF1, SRP9, SRSF1, ST13, ST3GAL1, STARD3, STAU1,
STIP1, STRN3, SUMO2, SURF4, SYAP1, SYCP2, TARS1, TBL1XR1, TC2N, TFF1, TFF3, TFRC, TM9SF2, TM9SF3, TMA7, TMBIM6, TMED10, TMED2, TMEM263, TMEM59, TMEM65, TMEM87A, TMPRSS4, TMSB10, TMSB4X,
TNS3, TOP2A, TPD52L2, TPI1, TPM4, TPT1, TRIQK, TRMT112, TRPS1, TSPAN1, TSPAN13, TTC19, TTC3, TTC39A, TTI2, TUBA1B, TWF1, TXN, TXNDC5, TXNIP, U2SURP, UBA6, UBB, UBC, UGDH,
UHMK1, UQCRB, UQCRQ, VAPA, VCP, VPS13C, WDR74, XBP1, XPOT, XRCC6, YES1, YWHAQ, YWHAZ, ZC3H11A, ZFAND1, ZHX1, ZMYND8, ZNF24, ZNF252P, ZNF354B, ZNF638, ZNFX1

Set: Lapatinib HCC1419 1uM-70d GSE62074
Study: GSE62074
